Modules of co-essential genes from genome-wide CRISPR screens of cancer cell lines (Wainberg and others, 2021)
Organism: Homo sapiens

Module 1280 (enriched for DNA replication initiation): DDX11, DDX47, MCM2, MCM3, MCM4, MCM5, MCM6, MCM7, MCMBP, MED21, NCAPD2, NOP2
Module 1281 (enriched for nucleoplasm): AKIRIN2, CDC40, LTV1, MDN1, MMS22L, NUS1, PNISR, PPIL4, PSMB1, REV3L, SEC63, SF3B5, TBP, TCP1, WTAP
Module 1282 (enriched for pancreas development): ALK, GATA2, GPR107, HAND2, HDAC2, INSM2, ISL1, MEIS2, PBX1, PBX2, PBX3, PDK1, PHOX2B, TFAP2B
Module 1283: AGBL1, FAXDC2, ING1, ISG20, KCTD20, MESP1, NABP1, SLC25A1
Module 1284 (enriched for synaptic vesicle): C5orf66, DNAJC5, IL5, MCC, MFF, NME5, PPIC, RANBP17, TNFSF18
Module 1285: C19orf47, EID2B, FXYD3, GALNT3, MANBAL, MFN1, SFT2D2
Module 1286: ACP1, FBXO45, FCGR3B, MAML3, MGST2, MIDN, PALLD
Module 1287 (enriched for defense response to bacterium): ANKS1A, C11orf52, HTN3, MICA, PNMT, PTRF, SLA
Module 1288: MKI67, NDUFV3, NFAT5, POU4F1, SMYD1, SOCS1, SRR
Module 1289 (enriched for neurotrophin TRK receptor signaling pathway): GPS2, HNRNPF, MKNK2, PHACTR4, SOS1
Module 1290: ANXA1, CCDC127, COL16A1, MLN, NUMBL, OAZ2, P2RY12, PSCA
Module 1291 (enriched for anchored component of plasma membrane): ART1, CHRNA10, GPR21, MME, TSPAN4
Module 1292 (enriched for fatty acid metabolic process): ALB, BMP2K, HSD17B13, MOB1B, MORC2, PALLD, RECQL5, RRH, SCARB2
Module 1293 (enriched for actin monomer binding): CADM2, CCDC71, CGGBP1, CISH, EIF4E3, EOGT, EPHA3, FOXP1, FRMD4B, GNAT1, GPR27, GXYLT2, HTR1F, ITIH4, KLHDC8B, LMOD3, MON1A, MYL3, NT5DC2, PFKFB4, PHF7, POU1F1, ROBO1, SYNPR, TMEM110, TMF1, TMPPE, TNNC1, UBA7, VGLL3, ZNF654
Module 1294: ANXA1, FAHD1, FAM177B, MORN2, NPTN, NR1D1, TMEM192
Module 1295 (enriched for 3'-5'-exoribonuclease activity): AK6, C18orf21, C1D, DIS3, EXOSC1, EXOSC10, EXOSC7, EXOSC8, HEATR1, MPHOSPH6, NOC4L, NOL6, NOP9, PAPD5, PARN, POP4, ZCCHC7
Module 1296 (enriched for TBP-class protein binding): MPP2, OR51I2, OR5I1, PSMC5, PWWP2B
Module 1297 (enriched for structural constituent of eye lens): ABCB6, ANKRD44, ASIC4, C2orf57, CCDC108, CRYBA2, CRYGA, CRYGB, CXCR2, CYP27A1, FAM134A, FBXO36, GPBAR1, LANCL1, MARCH4, MPP4, OBSL1, PECR, PNKD, SLC11A1, TMBIM1, TMEM169, TMEM237, VIL1
Module 1298 (enriched for viral budding via host ESCRT complex): C1orf127, MPPED2, RCOR1, VPS37B, YLPM1
Module 1299: ELMO3, FOXP4, MRAP2, MYL10, SRGAP3
Module 1300 (enriched for phosphatidylinositol-3,5-bisphosphate binding): MS4A3, OR12D2, OR2T2, RANBP2, WDR45B
Module 1301 (enriched for hormone-mediated signaling pathway): EOMES, IQSEC1, MS4A7, NKIRAS1, NR1D2, PPARG, SETMAR, THRB
Module 1302 (enriched for cholesterol efflux): ABCG4, ADAMTS15, ADAMTS8, APLP2, APOA1, C11orf45, CCDC153, DSCAML1, FAM118B, FLI1, HEPACAM, IGSF9B, KCNJ1, MPZL3, MSANTD2, NLRX1, OR10G9, OR6X1, OR8D2, PANX3, PDZD3, SCN3B, SNX19, SPATA19, THYN1, TMEM136
Module 1303 (enriched for collagen catabolic process): ANGPTL5, C11orf70, C11orf88, CASP4, CCDC81, CCDC89, CNTN5, CREBZF, DCUN1D5, DDI1, DYNC2H1, FAM76B, FZD4, GRM5, HEPHL1, KDM4D, KDM4E, KIAA1377, MAML2, MMP1, MMP10, MMP13, MMP20, MMP27, MMP3, MMP7, MMP8, MSANTD4, MTMR2, NAALAD2, NOX4, P2RY6, PGR, SLC36A4, TMEM133, TYR
Module 1304 (enriched for positive regulation of axon extension): CDH4, FAM217B, KIAA1211, MSGN1, OR5AS1
Module 1305 (enriched for complement activation): AGTRAP, C1QB, CATSPER4, ECE1, ESPN, EXTL1, FAM131C, FAM231A, FAM76A, FCN3, FUCA1, GPR3, HTR6, IL22RA1, LDLRAD2, LUZP1, MST1, MTFR1L, MYOM3, NBL1, NCMAP, NIPAL3, NR0B2, PADI1, PADI3, PNRC2, PRAMEF7, RPS6KA1, RSG1, SFN, SPATA21, SYTL1, TAS1R2, TCEA3, TMCO4, TNFRSF1B, TRNP1, UBXN10, WDTC1, WNT4, ZNF436
Module 1306: APOBEC2, ARMC12, BRPF3, C6orf1, C6orf226, CLPSL2, CPNE5, CUL7, CUL9, DLK2, DNPH1, ETV7, FGD2, FRS3, GNMT, GSTA3, GUCA1A, ICK, IL17A, IL17F, KCTD20, KLC4, KLHL31, LHFPL5, LRRC73, MDGA1, MLIP, MOCS1, MTCH1, NCR2, NCR3, OARD1, OPN5, PACSIN1, PGC, PKHD1, POLH, PPP2R5D, PRICKLE4, PRPH2, PTK7, RSPH9, SLC22A7, SLC44A4, SPATS1, STK19, TBC1D22B, TDRD6, TFEB, TJAP1, TMEM217, TMEM63B, TSPO2, TTBK1, UBR2, UNC5CL, USP49, VEGFA, YIPF3, ZNF318
Module 1307: COPRS, GNG13, MTCH1, MTDH, SRXN1, YJEFN3
Module 1308: ADAMTSL4, APOA2, AQP10, ARHGAP30, ARHGEF11, B4GALT3, BGLAP, C1orf61, CD5L, CIART, CLK2, CTSK, DCST1, DCST2, DEDD, EFNA4, ETV3L, FAM189B, FAM63A, FCER1G, FCGR2B, FCGR3A, FCRL3, FCRL5, FCRLA, GABPB2, GBA, HAPLN2, HFE2, HIST2H2AB, HIST2H4B, IL6R, ITLN2, KCNJ10, LYSMD1, MUC1, NES, NR1I3, PAQR6, PBXIP1, PEAR1, PEX11B, PKLR, PRR9, PRUNE, PVRL4, RAB25, RFX5, RIIAD1, RRNAD1, RUSC1, RXFP4, S100A12, S100A2, S100A9, SCAMP3, SELENBP1, SEMA4A, SHE, SLAMF1, SLAMF7, SLC25A44, SLC50A1, SV2A, SYT11, THBS3, TMEM79, TNFAIP8L2, TRIM46, TSACC, TTC24, UBQLN4, USP21, VANGL2, ZNF687
Module 1309: ACACB, ALDH1L2, ANO4, C12orf42, C12orf74, CCDC38, CCDC63, DEPDC4, DRAM1, FAM109A, FAM71C, HVCN1, MTERF2, NOS1, NT5DC3, OAS1, PMCH, RFX4, RPH3A, SLC17A8, SLC5A8, SSH1, TCTN1, TMEM119, TMEM233, TMEM263, UBE3B, ZNF664
Module 1310 (enriched for erythrocyte differentiation): FPGS, GART, MTHFD1L, MTHFD2, PROX2, PTPN2, SFXN1, SHMT2, SLC25A32, VRTN
Module 1311 (enriched for negative regulation of cell differentiation): AGTRAP, ARHGEF16, CALML6, CHD5, CLSTN1, ESPN, GPR153, GPR157, H6PD, HES2, LRRC47, LZIC, MORN1, MTHFR, PARK7, PER3, PHF13, PLEKHG5, PRAMEF7, PRAMEF8, RERE, SMIM1, SPSB1, TNFRSF4, VAMP3, WNT4
Module 1312 (enriched for detection of chemical stimulus involved in sensory perception of bitter taste): AGBL3, ARHGEF35, ARHGEF5, ATP6V0A4, BRAF, CPA1, CTAGE15, CTAGE4, EPHB6, FAM115C, FAM131B, MTRNR2L6, OR2A2, OR9A2, OR9A4, PIP, PODXL, PRSS1, PRSS37, RAB19, TAS2R3, TAS2R38, TAS2R39, TRPV5, WEE2
Module 1313: ADCY1, AP5Z1, APPL2, MLPH, MUC22, PLXDC2, RNF183, TFEC
Module 1314 (enriched for metallocarboxypeptidase activity): ABCB8, ABCF2, AGBL3, ARHGEF5, CHPF2, CPA1, CPED1, CRYGN, CTAGE4, EN2, GIMAP5, HTR5A, PARP12, PDIA4, REPIN1, TMEM176B, TMUB1, ZNF398, ZNF425, ZNF467, ZNF775, ZNF783, ZNF862
Module 1315 (enriched for negative regulation of cyclin-dependent protein serine/threonine kinase activity): AIM1, FREM1, KAT2B, MXI1, NFKBIZ, PIGQ
Module 1316 (enriched for homophilic cell adhesion via plasma membrane adhesion molecules): ABLIM3, ARHGEF37, ARSI, CCDC69, GLRA1, KCTD16, PCDHA13, PCDHA7, PCDHB16, PCDHGA6, PCDHGA7, PCDHGB1, PCDHGB3, PLAC8L1, PRELID2, SLC22A5, SLC36A3, SOWAHA, TIGD6, TIMD4, ZBED8
Module 1317 (enriched for ubiquitin conjugating enzyme activity): MYEOV2, NAE1, SENP8, UBE2Q1, UBE2R2, USP15
Module 1318 (enriched for anterograde axonal transport): ALDH5A1, BLOC1S5, CD83, CDKAL1, DTNBP1, EDN1, ELOVL2, GCM2, GCNT2, GPLD1, HIST1H1T, HIST1H4A, KDM1B, MAK, MYLK4, NEDD9, NHLRC1, NQO2, RIPK1, RNF182, SCGN, SLC17A4, SMIM13, SYCP2L, TBC1D7, TFAP2A, TMEM14B, TMEM14C, TMEM170B, TPMT
Module 1319 (enriched for Cul3-RING ubiquitin ligase complex): CUL3, EPHA2, FOXD3, KEAP1, MYNN, NRM
